Organism: Homo sapiens
Source: Enrichr library LINCS L1000 Chem Pert
Set type: genes differentially expressed after treatment with a drug or compound
Resource: https://clue.io/

Up-regulated or higher (61):
WIPF2 AURKA NHLRC2 IKBKB APOBEC3A ACTB DDX6 BEX4 GABBR2 GH1 COPZ2 ARID5B CBLB EPS15 COPS8 SMNDC1 CYTH1 HAB1 ACOX1 EHD1 CLSTN3 SLC39A4 CLDN15 TACR1 RAP1GAP
ARFIP1 LOX BTF3P11 ATP2B1 CARHSP1 ITGA6 APOC4 PHKB MACROH2A1 APBA1 DNAJA2 COPS7B ADRA2B H2AX TRIM13 BMP8A IL16 APEH PUS7L EHD2 RASGRP2 FRMD4A KLF3-AS1 ASGR2 BMP10
ADRB1 MTMR1 EPOR LGI1 IFRD2 BTBD2 ITGA5 ARIH1 CYP1A2 BCL6 GINS2

Down-regulated or lower (82):
PUF60, CRYGB, SNX6, PKP1, COL10A1, TFAP2A, ANKRA2, GAPDH, MELK, CTDP1, LHX1, BCLAF1, KCNH6, CD207, IFNGR1, SPICE1, ANKRD12, MVB12B, NFIL3, CD4, C6orf62, AKT1, API5, DKK3, APLNR,
ALDH7A1, CD81, ATP2B3, RFNG, ATP13A1, GFI1B, CARMIL1, ST6GALNAC2, MYO1F, RAB27A, COL11A1, NRCAM, ABCA5, ARHGAP26, CASKIN2, EP300, TRAPPC6A, PTPN21, BIRC3, DNAJC12, PIGB, BNC2, BBX, CSGALNACT2, CDKN2D,
CCHCR1, APAF1, CHRNA4, RAB11B, FPR2, CACNA1I, HSPH1, CD24, DCAF8, CD84, PPP2R5D, BCKDHB, ANKRD2, KNG1, CACYBP, CCND2, HADHA, CRYGC, GYG2, WWC2, ANK2, CXXC1, ULK2, COL16A1, ARFGAP1,
ALOX5AP, AKAP13, CLN3, DCAF11, PROS1, ATP9A, CDV3

Gene set: CPC003 HCC515 24H-triamcinolone-10.0
